# LJP008 A549 24H-azacitidine-1.11

Organism: Homo sapiens
Source: Enrichr library LINCS L1000 Chem Pert
Set type: genes differentially expressed after treatment with a drug or compound
Resource: https://clue.io/

Up-regulated or higher (26):
- ASNS (asparagine synthetase (glutamine-hydrolyzing))
- ATF5 (activating transcription factor 5)
- CALB1 (calbindin 1)
- CARS1 (cysteinyl-tRNA synthetase 1)
- CBS (cystathionine beta-synthase)
- CD44 (CD44 molecule (IN blood group))
- CTH (cystathionine gamma-lyase)
- FEZ2 (fasciculation and elongation protein zeta 2)
- GARS1 (glycyl-tRNA synthetase 1)
- GRIA2 (glutamate ionotropic receptor AMPA type subunit 2)
- GUSBP11 (GUSB pseudogene 11)
- IGKV1-5 (immunoglobulin kappa variable 1-5)
- IGL (immunoglobulin lambda locus)
- PCK2 (phosphoenolpyruvate carboxykinase 2, mitochondrial)
- PHGDH (phosphoglycerate dehydrogenase)
- POU2AF1 (POU class 2 homeobox associating factor 1)
- PSAT1 (phosphoserine aminotransferase 1)
- PYCR1 (pyrroline-5-carboxylate reductase 1)
- SARS1 (seryl-tRNA synthetase 1)
- SHMT2 (serine hydroxymethyltransferase 2)
- SPRR3 (small proline rich protein 3)
- STC2 (stanniocalcin 2)
- SULF1 (sulfatase 1)
- TRIB3 (tribbles pseudokinase 3)
- XBP1 (X-box binding protein 1)
- YARS1 (tyrosyl-tRNA synthetase 1)

Down-regulated or lower (10):
- MTUS1 (microtubule associated scaffold protein 1)
- FKBP14 (FKBP prolyl isomerase 14)
- PEG10 (paternally expressed 10)
- PSPH (phosphoserine phosphatase)
- CD24 (CD24 molecule)
- IDI1 (isopentenyl-diphosphate delta isomerase 1)
- CCL2 (C-C motif chemokine ligand 2)
- FOS (Fos proto-oncogene, AP-1 transcription factor subunit)
- LITAF (lipopolysaccharide induced TNF factor)
- TNS3 (tensin 3)
